FGD5-AS1-ASO_G0225733_04-DEGs
Homo sapiens, Enrichr library FANTOM6 lncRNA KD DEGs

Set type: genes differentially expressed after knockdown, knockout, mutation or overexpression of the named gene
Resource: https://fantom.gsc.riken.jp/6/

Up-regulated or higher (92):
- PPP1R15A (protein phosphatase 1 regulatory subunit 15A)
- ZNF415 (zinc finger protein 415)
- CSGALNACT2 (chondroitin sulfate N-acetylgalactosaminyltransferase 2)
- LINC01291 (long independently transcribed non-coding RNA 1291)
- PNP (purine nucleoside phosphorylase)
- MIR3189 (microRNA 3189)
- PAQR3 (progestin and adipoQ receptor family member 3)
- FAM216A (family with sequence similarity 216 member A)
- DNAJC6 (DnaJ heat shock protein family (Hsp40) member C6)
- GPX3 (glutathione peroxidase 3)
- COQ10A (coenzyme Q10A)
- LOC101927727 (uncharacterized LOC101927727)
- NOCT (nocturnin)
- STX1A (syntaxin 1A)
- VEGFC (vascular endothelial growth factor C)
- IRAK4 (interleukin 1 receptor associated kinase 4)
- MANCR (mitotically associated long non coding RNA)
- RPSAP52 (ribosomal protein SA pseudogene 52)
- LNCOG (lncRNA osteogenesis associated)
- DTNA (dystrobrevin alpha)
- EIF4EBP3 (eukaryotic translation initiation factor 4E binding protein 3)
- RNU1-1 (RNA, U1 small nuclear 1)
- LRRC49 (leucine rich repeat containing 49)
- PMAIP1 (phorbol-12-myristate-13-acetate-induced protein 1)
- SYT11 (synaptotagmin 11)
- HES1 (hes family bHLH transcription factor 1)
- PRR5L (proline rich 5 like)
- GDF15 (growth differentiation factor 15)
- SPAG1 (sperm associated antigen 1)
- MB21D2 (Mab-21 domain containing 2)
- SNHG15 (small nucleolar RNA host gene 15)
- ZNF808 (zinc finger protein 808)
- ENTPD1-AS1 (ENTPD1 antisense RNA 1)
- LAMC2 (laminin subunit gamma 2)
- CA13 (carbonic anhydrase 13)
- RIT1 (Ras like without CAAX 1)
- ZNF287 (zinc finger protein 287)
- KCNQ3 (potassium voltage-gated channel subfamily Q member 3)
- HCLS1 (hematopoietic cell-specific Lyn substrate 1)
- PACC1 (proton activated chloride channel 1)
- MR1 (major histocompatibility complex, class I-related)
- CCDC9B (coiled-coil domain containing 9B)
- ATP6AP1-DT (ATP6AP1 divergent transcript)
- ZNF702P (zinc finger protein 702, pseudogene)
- NACAD (NAC alpha domain containing)
- CEND1 (cell cycle exit and neuronal differentiation 1)
- PSCA (prostate stem cell antigen)
- MIR138-1 (microRNA 138-1)
- RNU1-27P (RNA, U1 small nuclear 27, pseudogene)
- UTP3 (UTP3 small subunit processome component)
- L3MBTL3 (L3MBTL histone methyl-lysine binding protein 3)
- ENO2 (enolase 2)
- RNU1-18P (RNA, U1 small nuclear 18, pseudogene)
- RND3 (Rho family GTPase 3)
- SLC9B2 (solute carrier family 9 member B2)
- SLC12A2 (solute carrier family 12 member 2)
- POLR3G (RNA polymerase III subunit G)
- OSGIN1 (oxidative stress induced growth inhibitor 1)
- FAM180A (family with sequence similarity 180 member A)
- LINC02535 (long independently transcribed non-coding RNA 2535)
- CPA4 (carboxypeptidase A4)
- MMP3 (matrix metallopeptidase 3)
- FAIM2 (Fas apoptotic inhibitory molecule 2)
- SLC46A3 (solute carrier family 46 member 3)
- KYNU (kynureninase)
- SINHCAF (SIN3-HDAC complex associated factor)
- RNU5E-4P (RNA, U5E small nuclear 4, pseudogene)
- ADAM23 (ADAM metallopeptidase domain 23)
- VAT1L (vesicle amine transport 1 like)
- MAFB (MAF bZIP transcription factor B)
- TMEM154 (transmembrane protein 154)
- SCG5 (secretogranin V)
- CDKL2 (cyclin dependent kinase like 2)
- PSG4 (pregnancy specific beta-1-glycoprotein 4)
- NKIRAS1 (NFKB inhibitor interacting Ras like 1)
- BNC1 (basonuclin zinc finger protein 1)
- ZNF708 (zinc finger protein 708)
- B4GALNT1 (beta-1,4-N-acetyl-galactosaminyltransferase 1)
- SERPINB2 (serpin family B member 2)
- PRELID3A (PRELI domain containing 3A)
- ZC3H8 (zinc finger CCCH-type containing 8)
- ARK2N (arkadia (RNF111) N-terminal like PKA signaling regulator 2N)
- DBNDD2 (dysbindin domain containing 2)
- COXFA4L3 (cytochrome c oxidase associated subunit FA4L3)
- LOC401312 (uncharacterized LOC401312)
- PLEK2 (pleckstrin 2)
- NAV3 (neuron navigator 3)
- ABL2 (ABL proto-oncogene 2, non-receptor tyrosine kinase)
- TRMT10C (tRNA methyltransferase 10C, mitochondrial RNase P subunit)
- ZNF578 (zinc finger protein 578)
- HSBP1L1 (heat shock factor binding protein 1 like 1)
- TMEM38B (transmembrane protein 38B)

Down-regulated or lower (112):
- GPR153 (G protein-coupled receptor 153)
- DEXI (Dexi homolog)
- CAMK2G (calcium/calmodulin dependent protein kinase II gamma)
- SLC2A4RG (SLC2A4 regulator)
- HHEX (hematopoietically expressed homeobox)
- XPO6 (exportin 6)
- PPP1R3C (protein phosphatase 1 regulatory subunit 3C)
- ZNF277 (zinc finger protein 277)
- CBR4 (carbonyl reductase 4)
- CEBPD (CCAAT enhancer binding protein delta)
- HDAC6 (histone deacetylase 6)
- SIX5 (SIX homeobox 5)
- TUBBP1 (tubulin beta pseudogene 1)
- MIR106B (microRNA 106b)
- PTGIS (prostaglandin I2 synthase)
- NOTCH2 (notch receptor 2)
- MITF (melanocyte inducing transcription factor)
- NCBP1 (nuclear cap binding protein subunit 1)
- FUZ (fuzzy planar cell polarity protein)
- PLEKHA6 (pleckstrin homology domain containing A6)
- SHANK1 (SH3 and multiple ankyrin repeat domains 1)
- BLCAP (BLCAP apoptosis inducing factor)
- PRMT2 (protein arginine methyltransferase 2)
- YAP1 (Yes1 associated transcriptional regulator)
- C6orf89 (chromosome 6 open reading frame 89)
- TCF7 (transcription factor 7)
- LOC730098 (uncharacterized LOC730098)
- PLA2G12A (phospholipase A2 group XIIA)
- CCDC22 (CCC complex scaffolding subunit CCDC22)
- FLYWCH1 (FLYWCH-type zinc finger 1)
- LBH (LBH regulator of Wnt signaling pathway)
- ERO1B (endoplasmic reticulum oxidoreductase 1 beta)
- H6PD (hexose-6-phosphate dehydrogenase/glucose 1-dehydrogenase)
- HSDL2 (hydroxysteroid dehydrogenase like 2)
- RIPOR2 (RHO family interacting cell polarization regulator 2)
- PPM1A (protein phosphatase, Mg2+/Mn2+ dependent 1A)
- KLF4 (KLF transcription factor 4)
- TOM1L2 (target of myb1 like 2 membrane trafficking protein)
- DLG5 (discs large MAGUK scaffold protein 5)
- PCNT (pericentrin)
- FAM234A (family with sequence similarity 234 member A)
- ADD3 (adducin 3)
- MSX2 (msh homeobox 2)
- COL3A1 (collagen type III alpha 1 chain)
- TBX1 (T-box transcription factor 1)
- LOXL4 (lysyl oxidase like 4)
- RN7SK (RNA component of 7SK nuclear ribonucleoprotein)
- FGD5-AS1 (FGD5 antisense RNA 1)
- IER5L (immediate early response 5 like)
- CBX6 (chromobox 6)
- NUDT8 (nudix hydrolase 8)
- STIMATE (STIM activating enhancer)
- STOML1 (stomatin like 1)
- SHKBP1 (SH3KBP1 binding protein 1)
- KIF26B (kinesin family member 26B)
- NAB2 (NGFI-A binding protein 2)
- HS2ST1 (heparan sulfate 2-O-sulfotransferase 1)
- PHKB (phosphorylase kinase regulatory subunit beta)
- HLCS (holocarboxylase synthetase)
- RGCC (regulator of cell cycle)
- GUCD1 (guanylyl cyclase domain containing 1)
- RALGAPA2 (Ral GTPase activating protein catalytic subunit alpha 2)
- TENT5C (terminal nucleotidyltransferase 5C)
- OAF (out at first homolog)
- ZFAND3 (zinc finger AN1-type containing 3)
- C1RL (complement C1r subcomponent like)
- SLC27A3 (solute carrier family 27 member 3)
- PITPNB (phosphatidylinositol transfer protein beta)
- SNAP25 (synaptosome associated protein 25)
- CAPS2 (calcyphosine 2)
- LOXL1 (lysyl oxidase like 1)
- ARV1 (ARV1 fatty acid homeostasis modulator)
- FLOT2 (flotillin 2)
- TTC3 (tetratricopeptide repeat domain 3)
- TCAIM (T cell activation inhibitor, mitochondrial)
- BBS9 (Bardet-Biedl syndrome 9)
- SERPINE2 (serpin family E member 2)
- SARNP (SAP domain containing ribonucleoprotein)
- ROR1 (ROR family WNT receptor 1)
- CDC14B (cell division cycle 14B)
- PITX1 (paired like homeodomain 1)
- SMAP1 (small ArfGAP 1)
- RMRP (RNA component of mitochondrial RNA processing endoribonuclease)
- TNFRSF6B (TNF receptor superfamily member 6b)
- PPIP5K2 (diphosphoinositol pentakisphosphate kinase 2)
- SUCLG2 (succinate-CoA ligase GDP-forming subunit beta)
- MED13L (mediator complex subunit 13L)
- DCN (decorin)
- KIRREL1 (kirre like nephrin family adhesion molecule 1)
- DOCK4 (dedicator of cytokinesis 4)
- CYB5A (cytochrome b5 type A)
- CSF1 (colony stimulating factor 1)
- FAM43A (family with sequence similarity 43 member A)
- STIMATE-MUSTN1 (STIMATE-MUSTN1 readthrough)
- MBNL3 (muscleblind like splicing regulator 3)
- ECHDC3 (enoyl-CoA hydratase domain containing 3)
- FGFRL1 (fibroblast growth factor receptor like 1)
- SLC2A9 (solute carrier family 2 member 9)
- GALC (galactosylceramidase)
- CEP104 (centrosomal protein 104)
- FOXD1 (forkhead box D1)
- CPD (carboxypeptidase D)
- NPIPB5 (nuclear pore complex interacting protein family member B5)
- SPIRE1 (spire type actin nucleation factor 1)
- ZER1 (zyg-11 related cell cycle regulator)
- USP51 (ubiquitin specific peptidase 51)
- EFCAB11 (EF-hand calcium binding domain 11)
- STAU2 (staufen double-stranded RNA binding protein 2)
- GPR39 (G protein-coupled receptor 39)
- ASPSCR1 (ASPSCR1 tether for SLC2A4, UBX domain containing)
- TMEM242 (transmembrane protein 242)
- RAB40B (RAB40B, member RAS oncogene family)
